Organism: Homo sapiens
Source: Enrichr library L1000 Kinase and GPCR Perturbations
Set type: genes differentially expressed after knockdown, knockout, mutation or overexpression of the named gene
Resource: https://clue.io/

Up-regulated or higher (300):
MAP2K4, LOC100506571, MCF2L-AS1, EDA, CCZ1, FHL5, ZNF160, MYO9B, ZNF355P, RGS7, DDX41, ELOC, MCAT, DAGLA, ZNF839, H6PD, PRM1, RASSF4, GSTCD, LOC647070, SAG, CERNA1, SIAH1, ZNF343, MUC6,
ADH5, DRP2, ZNF770, HOXD3, VPS53, SLC75A1, ZNF549, PSKH1, KCNV2, NOX3, GNA11, RAD52, TAF4B, TRAV8-3, LAS1L, VGLL3, CPEB3, IMPG1, ZNF133, CDC37, TRPC2, LPCAT4, ABCC10, BMP10, CTIF,
FAAH, PMCHL1, ZBBX, RPA4, TNR, MTHFD2, ASPSCR1, DBF4B, MECP2, BZW2, PRR14L, TIMM17B, PAPPA2, OR7E87P, TERF1, ZNF322P1, RASAL2, TAPT1, HAUS7, LOC92249, CDK2AP2, DYNC2I1, DYNC1LI2, SUGP1, AKAP10,
SH3PXD2A, PPDPF, PITPNM3, CASP10, LHB, IZUMO4, IFNA17, FOXH1, TCF25, SIN3B, ZNF254, TNNI3K, TBL1X, GPR3, IL3, DENND2D, DNAJC28, HCN4, CDC123, TMEM8B, LOC100130741, BAZ2B, RALGDS, ZNF79, SEC14L3,
SPATA1, DDX4, OPRL1, GUCA1A, ZC3H4, GNL3L, MAPK4, ANO10, IKZF1, CYLC2, QKI, CNOT4, TMEM143, PRDM14, STX2, UBC, TRPC3, CFAP70, RENBP, IFNA21, GALR2, VILL, SOCS7, ABI3BP, FMNL1,
RGS9, SSTR4, ITPK1, KRT24, KIF25-AS1, C3AR1, APBB2, PNLIPRP2, LAMP2, KAT6B, DOP1B, RANGAP1, C2orf68, RFPL3S, SHCBP1L, ARHGAP26, SCN8A, RGL1, PPP4R4, TBR1, KRTAP2-4, AFF4, HDGFL3, OR1E1, GRM7,
LIMK2, SLC15A3, SH2B2, VAV2, EMC1, GRK4, CORT, TTTY2, H2BC17, SLC22A14, FAM110B, NLGN4Y, SLCO1C1, IDUA, ZNF214, NXF2, NCR2, ZFHX4, WDR73, TNFRSF4, RAG2, RDH8, INHBE, ONECUT1, FCAR,
ACSBG2, PLD3, UNC5C, PRPF4, DYM, UNG, DRD3, ATXN3, ZNF695, JPH3, L3MBTL1, CEBPG, TNFSF11, DUSP21, CYLC1, NADSYN1, SMIM8, KCNIP1, A4GNT, ARHGAP28, BTG4, GKN1, WDR7, CHAT, PACRG,
MTM1, HRH4, UTF1, MRE11, ACTL7A, SLC25A6, THAP9, ETFDH, LZTS1, SART3, CGRRF1, DHX34, TRAPPC10, CST5, SLC25A17, CFAP46, TTLL5, FGF21, PFKL, SETMAR, HMGB3, TRPM1, CEP152, STK25, PCCA,
HOXC11, GTPBP1, NIPBL, ARHGAP5, RPL10A, MYO1C, MED9, TUBA4B, B3GALT2, AARS1, MRPS14, GTPBP2, AGBL3, YWHAH-AS1, BBS9, RPL23AP32, ATXN8OS, FOXF1, PAX1, DBT, CA7, ADAM22, LARS1, GAP43, GCK,
KLHL35, RFX3, TIGD6, CENPQ, KLK15, NPY2R, SETDB1, LYN, YY1, MARK4, USP27X, FLJ11292, ACVR1B, ZNF132, ATRX, GSG1, MRPL13, TRAPPC6A, HS3ST3B1, CTRB2, RPL9, SIGLEC1, GC, AGO4, C3orf36,
SCGN, SEMA3D, ARHGEF10L, HAND1, ZNF180, BCKDHB, CST2, GORASP2, OGA, KLHL28, HAUS2, PID1, FANCE, KDM5A, LINS1, MS4A5, TRIM26, WDHD1, CAPN6, ZNF23, MGC12488, TSBP1, RARB, SLC38A7, LOC389906

Down-regulated or lower (300):
A4GALT, ABHD6, ABT1, ACHE, ADAMTS13, ADAMTS7, ADGRD2, ADGRL1, ADI1, ADORA1, ADRA1A, AK2, AKAP6, ALPI, AMELY, AMN, ANGEL2, ANK1, ANKRD2, AOC4P, APOBEC2, APPBP2, ARID4B, ARL4D, ARPP19,
ATR, AURKA, AVL9, BNIP1, BORA, BPESC1, BRPF1, BTF3, C13ORF41, C17orf75, CABP2, CACNA1G, CACNG1, CASQ2, CBLL1, CD27, CDC27, CDH15, CDH22, CEMP1, CEP57, CERS2, CNGB3, CNPY4, COL19A1,
COL5A2, COPS7B, CORO1C, CRHR2, CRYGC, CSF2, CSRP3, CSTF1, CXCR3, CYP2C19, DAZAP2, DCAKD, DDR1, DDX28, DHRS12, DNAJB12, DNAJC8, DRD4, DTX4, DYRK1B, E2F6, EIF1, EIF2AK2, EIF4E, ELK4,
ENTR1, EXD3, EXO1, EXOSC9, EXTL1, FAM182A, FASTK, FASTKD2, FAT1, FECH, FHL3, FILIP1L, FIS1, FN1, FNTB, FPR2, GALNT2, GATA1, GDF15, GIGYF2, GLE1, GLRA1, GMPR2, GNAI3, GNB1L,
GNG10, GPR31, GTF2F2, GTF3C3, GYPA, GYPE, GZMH, GZMM, H2BC3, HAX1, HCG26, HHIPL2, HIC1, HIP1R, HIRIP3, HMGB1, HNRNPUL2, HOXA4, HS2ST1, HSD17B3, HSPH1, HTR1D, HTR6, IFIT2, IFNA10,
IFNA2, IFNA5, IHH, IL33R, INKA2, INSL4, INSRR, ITSN2, JAK3, JMJD6, JPH2, KAT5, KAT6A, KCNC2, KCNQ2, KCTD2, KIAA0040, KIAA0586, KIF1C, KIF20B, KIFBP, KIR3DL1, KLF1, KLK2, KRT35,
KRT36, KRT8, LHX1, LIME1, LINC00260, LINC00472, LOC100127886, LOC100131532, LOC100134713, LOC80054, LRRC75B, LUZP2, LYRM9, MAFK, MAGEA11, MDFI, MET, MGC4859, MIIP, MNX1, MRC2, MRM1, MRPS18A, MTHFR, MTHFS,
MTMR12, MTNR1B, MYCBP, MYOD1, NDRG3, NDUFA9, NEU2, NEUROG3, NFE2L3, NKG7, NOL8, NOL9, NPAS2, NPHS2, NXN, OGDHL, OGG1, OR10C1, OR3A2, PARP1, PBX2, PCDHA10, PCSK6, PDSS2, PFKM,
PKNOX1, PKP1, PLEKHH3, POLH, POLR2J2, PPP1R11, PPP1R12A, PPP1R15A, PPP2R5A, PRKAG2, PRKCA, PTK6, PTPRJ, PURA, PXN, RAPGEF2, RASA3, RBM48, RETREG3, RFPL2, RPL22, RPLP0, RPP30, S100A13, SC5D,
SCARB1, SCFD1, SCNN1G, SEC13, SGF29, SH2D3A, SH3BGRL3, SLC16A8, SLC17A2, SLC22A3, SLC26A1, SLC26A10P, SLC30A5, SMAD6, SMAD9, SMAGP, SMOX, SNAPC5, SRCAP, SREK1, SRP72, SRRM1, SRSF11, SRSF7, SSX2IP,
STAG1, STUB1, SUPT3H, SYDE1, TACSTD2, TAS2R9, TBC1D29P, TBX4, TCF3, TCHH, TIMM17A, TIMP1, TMCC2, TMEM184C, TMEM248, TMSB10, TNFRSF13B, TNNT2, TP63, TPGS2, TRAP1, TRAPPC3, TRDN, TRIB1, TRIM46,
TRIM9, TRPC4AP, TSSC4, TUBA1A, TUBD1, TUFM, TXLNG, UBR4, UCP3, UQCC1, VSX1, WNT8B, XPA, YBX3, ZBED2, ZBTB22, ZIC4, ZNF280A, ZNF318, ZNF33B, ZNF385D, ZNF510, ZNF512B, ZNF771, ZNF783

Gene set: MKNK2 knockdown 96h HEPG2
